Organism: Homo sapiens
Source: Enrichr library Sciplex Drug Perturbation Signatures 2025
Set type: genes differentially expressed after treatment with a drug or compound
Resource: https://jaspar.elixir.no/

Up-regulated or higher (500):
NXN, KLHL5, PECR, CUX1, CLEC16A, GOLGA1, NUMB, PON3, MUC5B, SECISBP2, CFH, FBXO36, KATNIP, PAQR5, AGAP1, SCMH1, APP, PIGF, ABCC4, CPPED1, PTPRN2, PDE1C, NEB, GPCPD1, CACNA1D,
LRRK2, ACACB, ZFR, TNPO1, PDXK, PDE3A, ACTR2, SMYD4, DESI2, DOCK3, USP9X, TBXAS1, STAMBPL1, AFF1, TACC2, P3H2, ST6GAL2, CCDC142, PITPNC1, GNAQ, MDM2, TNFRSF10D, RSPO3, NUAK2, CCDC68,
NR5A2, SBF2, ITCH, ABI1, TFPI, DIAPH1, NPEPPS, DCLRE1C, MLLT3, MINPP1, RORA, CSGALNACT1, BABAM2, PKN1, FOCAD, FARP2, RPAP2, YARS1, LPP, SYAP1, CD55, THSD7A, SESTD1, GALNT15, HM13,
PSMD5, SLC35F3, DNAH5, ATP2B1, TMC5, RSF1, PPA2, MAGT1, KDM5B, DIP2C, AGR2, SMAD2, DYNC1I2, DCTN4, RBMS2, GULP1, FHIT, TC2N, NDRG1, PLCB1, DNM1, PHKB, SDHB, PLEKHG2, ZBTB4,
RNF115, ETFA, ZC3H12C, IFT43, DSCAML1, RAPGEF2, AKAP12, ALCAM, DAPK1, BMPR1A, APBB2, PCDH9, PAPPA, FBXW7, THADA, MGLL, P4HB, FBXL20, TTC17, KDM4C, ELL2, COL4A4, GDNF, WDR35, KIFC3,
RFX7, CNTNAP3, NR4A1, DOCK5, NR1D2, FAT3, TMOD3, CAPN7, ETNK1, PCNX2, CACNA2D1, TTC3, ERC2, AHCYL2, ERMP1, ITGB4, HIBCH, MAPK6, OGA, HERC4, CCNY, RALGAPA1, MARCHF7, CDYL, MON2,
KDELR2, INPP4B, SPAG9, KIF13B, ELK4, EXOC6B, FOSL1, CTPS2, SNX4, TTC28, C2CD5, BTRC, NR2C1, ARHGAP26, ARIH1, SLC22A3, COQ10B, WWP1, SERPINA2, CDR2, FOXP1, NRG1, MYADM, AVL9, RNPEP,
ATP2A3, FHL2, PPM1B, CDK19, MMAB, GEN1, NECTIN2, RBL2, PDE10A, NR3C1, ITGAV, PDE8A, GPAT3, LPGAT1, PERP, B4GALT4, RNF217, LRMDA, MCU, LRP5, FAM107B, HNRNPL, NUP160, KDM4B, NBAS,
SLC23A1, FCHO2, GCC2, ENSA, SREK1, SVEP1, SERPINE1, CAPZA1, ZNF518A, PLD3, RICTOR, UNC13B, SH3D19, CAAP1, NBR1, PPP4R3A, YTHDF3, PLCD3, FUBP3, ARMC9, EHBP1, MACROD2, CCDC12, EPS8, USP3,
CYP24A1, CTNNA2, LGSN, SYMPK, DARS1, NPRL3, STOM, RPL13A, TXNDC15, NBEAL1, CYP3A5, STXBP3, CSTPP1, WSB1, AVPI1, TMEM156, RHEB, SOS2, TPM1, RPS6KB1, FRK, RPL18, ARSD, BAIAP2L1, UACA,
ERRFI1, PAIP2, GIT2, PTPN12, RAB1A, FNDC3B, BMPR1B, ZNF644, MED13L, UBR2, ERCC6, TOGARAM1, TYW1B, ZMYND8, CEP85L, WDFY1, RERG, MKLN1, RIOK3, RNF24, CDK13, RNF19A, ABCC3, TENM3, TM4SF20,
ANK3, NBPF15, PON2, KCTD20, TNRC6B, TNFRSF21, YWHAQ, AP3B1, SPATA6L, ARID1B, CATSPERE, NOSTRIN, TXNRD1, FRMD3, GOLPH3L, CEP112, CCDC57, PLEKHH2, KLF6, YWHAZ, TMEM41B, OSBPL9, NEDD4, HDAC8, ALPK2,
PGK1, PTPRM, ESYT2, BICRAL, GOLPH3, SPATS2L, THSD4, CNKSR2, TNFAIP8, ZNF565, MBD4, ELMO1, USP32, VCL, KLHDC4, RANBP17, PCMT1, SH3RF1, CPEB4, PDE4D, SPNS1, CEP192, RPL31, USP54, SLC30A9,
GPRC5A, BSG, PRKN, RBM39, PEDS1, PI4KA, DTNB, RBPMS, ARHGAP24, TP63, CYB5B, USP33, UVRAG, NLK, ANKMY1, DUSP5, ARPC2, KIDINS220, KANSL1, PCBP2, RPS6KA3, RAP1GAP2, TTC27, NR4A3, IRF2BPL,
SLC7A11, UBR1, EIF3K, FANCL, DNAAF9, MICU2, ARF4, SOX4, TMPRSS4, WWC3, FN1, VPS13C, BHLHE40, PIBF1, NUP98, MRTFB, SPAG1, EFCAB14, JPT1, RALGPS2, ATRN, FRAS1, DDIT3, ATF7IP2, FNDC3A,
MAST4, KLF5, GABARAPL1, CP, XRN1, SVIL, NBEA, EPC1, TANC2, CEP104, NCEH1, TSG101, CIRSR, TPM2, PTK2, MBNL2, SOS1, NIPBL, TMEM230, SPG11, CYP4F3, QTMAN, STK10, HMGCS1, KIAA0319,
MORF4L1, RBM33, ABHD17C, CSNK1A1, TRERF1, RIN2, SLC38A2, ARFGEF3, ULK2, FILIP1, ZFAND6, OSBPL3, CHGB, BCAS3, FGA, SPRED1, SBNO1, AKT3, SLC25A2, ACYP2, ZSWIM6, TCF25, PLAUR, FAM177A1, EZR,
ATE1, CUL4A, BRD10, HLCS, MYO1D, UNC13A, SLC16A4, ACSL3, UNK, TMEM165, DENND4A, TSPAN14, HNF1A, IGF1R, MAP3K1, TNFRSF10B, POTEF, FCGBP, IMMP2L, RERE, BNIP3L, ZCCHC7, GOSR1, PCED1B, METTL16,
MAP4, GRB14, WDPCP, TPM4, TRIM66, TRA2A, RAB5A, MAGI2, SMC6, IREB2, PLEKHA5, GRB2, RPS24, CERS6, DDX42, CLDN1, SEMA3C, ERC1, HEATR5A, EGR1, PATJ, QPCTL, BBX, FGG, STAT1,
COL4A5, RHPN2, PRKRA, DPY19L3, UBE2D2, TECPR1, KYNU, OPA3, ZNF254, HPGD, SNRNP200, ATXN1, ELF3, MICU1, SREBF2, FAM222B, MUC5AC, CEMIP2, CATSPERB, ARHGEF28, EPHA2, POC1B, CNTN1, PACS1, STAG2

Down-regulated or lower (499):
ABCC2, ABTB2, ABTB3, ACACA, ACTG1, ACTN4, ADAM10, ADCY8, ADGRE5, ADNP, AHNAK2, AKR1B10, AKR1C1, AKR1C2, AKR1C3, ALDH1A1, ALDH3A1, ANAPC5, ANAPC7, ANKIB1, ANO5, ANP32A, ANP32B, ANXA1, ANXA2,
AOPEP, APTX, ARHGAP18, ARHGAP35, ARID1A, ARL15, ARL8B, ASAP1, ASCC3, ASPH, ASPM, ATAD2, ATP1B1, ATP2A2, ATP5F1B, ATP6V0E1, ATP8B1, ATP9A, AURKAIP1, B4GALT1, B4GALT5, BANP, BAZ1B, BCCIP, BICDL1,
BLVRB, BRCA1, BRI3BP, BRIP1, BZW2, C2CD3, CADM1, CALR, CAMSAP2, CANX, CAPNS1, CASP8AP2, CAVIN1, CBX5, CCDC88A, CCND1, CCSER2, CD151, CD44, CD46, CD63, CDK5RAP2, CEACAM6, CEMIP, CENPF,
CENPP, CEP170, CFDP1, CFLAR, CHD4, CHD7, CHD8, CHST11, CLASP2, CLIP1, CLN6, CLPTM1, CLTC, CMIP, CMSS1, COASY, COBLL1, COL5A2, COX5A, COX6B1, CPLX2, CREBBP, CRTC1, CSE1L, CSNK2A2,
CSPP1, CTSD, CUEDC1, CXXC1, DCAF10, DCBLD2, DDX46, DDX56, DHX30, DIAPH2, DIAPH3, DIP2B, DIS3L, DNAJC10, DNM2, DPY19L1, DPYSL2, DST, DTD1, DTL, DYNC1H1, EEA1, EIF2AK2, EIF4G1, EIF4G2,
EIF5B, EIF6, ELP4, EML2, EML4, ENAH, ENO1, EPB41L1, EPHX1, ESF1, EXOC4, FADS2, FAF1, FAF2, FAM20B, FANCD2, FANCI, FARS2, FASN, FAT1, FBXO11, FBXO17, FDFT1, FGFR1, FLNA,
FLNB, FNBP4, FTH1, FTL, FUCA2, GABRB3, GAPDH, GCLM, GLIS3, GLS2, GLYR1, GNL3L, GNPDA1, GOLGA4, GPATCH4, GPC6, GPX2, GRAMD1B, GSK3B, GTF3C2, H3-3B, HACD2, HADHA, HAT1, HCFC1,
HDHD3, HDLBP, HECTD4, HELLS, HIPK2, HJURP, HNRNPF, HNRNPH1, HNRNPR, HNRNPUL1, HSF1, HSP90AA1, HSP90AB1, HSPA5, IGF2BP1, IGFBP3, IMMT, IP6K2, IPO9, IQGAP1, IQGAP2, IRS1, ITGB1, ITM2B, JMJD1C,
KANSL3, KDELR1, KDM5A, KDM5C, KHSRP, KIF13A, KIF2A, KLHL29, KNOP1, KPNA6, KPNB1, KRT18, KRT7, KRT8, KRT81, KTN1, LAMB1, LARP1, LASP1, LDHA, LDHD, LGALS3BP, LGR4, LIN7A, LMAN1,
LMNA, LPAR1, LRIF1, LRRC58, LTBP3, LY6E, LYN, MACF1, MAGI3, MAML3, MAP2K2, MAP3K21, MAP4K4, MAP7, MAPKAP1, MCM10, MEIS2, MELK, MGAT5, MGST1, MINDY2, MINK1, MKI67, MLEC, MLPH,
MLXIP, MMS22L, MORC4, MPG, MPHOSPH9, MRPL13, MRPS5, MSH2, MSI2, MSRB3, MTDH, MTFMT, MTHFD1L, MTMR12, MTPN, MUSK, MYLIP, MYO18A, MYO1B, NAA15, NAA50, NCAPD2, NCKAP1, NCOR2, NDUFAF6,
NDUFS1, NEDD4L, NEIL3, NFATC2IP, NFE2L1, NFIA, NFIB, NHSL1, NINL, NOL10, NPAS2, NPLOC4, NQO1, NRCAM, NRP1, NSD1, NSD2, NSMCE2, NUCKS1, NUP107, NUP205, NUP210, OLA1, OSBPL8, PABPC1,
PAFAH1B1, PARD3, PARN, PARP4, PARVA, PBX1, PCM1, PCYOX1, PDE7B, PDIA6, PDLIM5, PEAK1, PFN1, PHACTR4, PHF14, PHGDH, PKM, PLCE1, PLCH1, PLD5, PLOD1, POLA1, POLR2L, PPIB, PPP1R12A,
PPP6R3, PRDX1, PREPL, PRKCA, PRKCE, PRKDC, PROC, PRPF40A, PRRC2C, PSD3, PSMC4, PSMC6, PTGR1, PTMS, PTPRG, PTPRJ, PTPRS, PUM1, PUS7, QKI, RAB10, RAB11FIP1, RAB33B, RABEP1, RABGAP1L,
RACK1, RAD51B, RARB, RBBP8, RBFOX3, RBL1, RBM15, RBM6, RDH11, RDX, REEP3, RESF1, RNF103-CHMP3, RNF213, RNF38, RNF43, ROBO1, ROCK2, RPL10A, RPL23A, RPL27, RPL28, RPL30, RPL32, RPL37A,
RPL39, RPL8, RPLP1, RPN2, RPS11, RPS12, RPS14, RPS2, RPS3, RPS5, RPS6, RPS7, RPS8, RPS9, RPSA, RRBP1, RSL24D1, RTN3, S100A4, S100A6, SAMD1, SCAPER, SCD, SEPTIN9, SET,
SF3B3, SHTN1, SLC12A2, SLC20A2, SLC38A1, SLC38A7, SLC3A2, SLC6A6, SLC7A5, SLCO3A1, SLIT3, SMAD3, SMARCC1, SMG1, SMIM44, SMYD3, SNRPB, SNX13, SNX6, SPIDR, SPTBN1, SRPK2, SRRM1, SSH1, STAT3,
STK24, STK39, STRN3, STT3B, STX8, SUZ12, SWAP70, SYNE2, SYNJ2, TAC4, TADA2A, TAF3, TALDO1, TAOK1, TAOK3, TEAD1, TFAP2A, TKT, TLK1, TLK2, TLN1, TMBIM6, TMEM184A, TMPO, TNS3,
TOP2A, TP53I3, TPR, TRAP1, TRAPPC12, TRIM28, TRIM37, TRIM44, TRIOBP, TRIP11, TRIP12, TRPM7, TSC22D1, TUBA1B, TUBB, TUBGCP5, TXN2, UBAP2, UBB, UBE2E2, UBE2H, UBE2L3, UBE2O, UBL4A, UBR3,
UGDH, USO1, UTP20, VDAC2, VKORC1L1, VPS13D, VPS35L, VPS45, VPS72, WWOX, WWTR1, XPO1, XRCC5, YWHAE, YWHAG, ZBTB1, ZCCHC10, ZFC3H1, ZKSCAN1, ZNF148, ZNF207, ZNF638, ZNF652, ZRANB3

Set: A549 ELLAGIC ACID 100NM 72H
